# CPC006 PC3 24H-blebbistatin-40.0

Organism: Homo sapiens
Source: Enrichr library LINCS L1000 Chem Pert
Set type: genes differentially expressed after treatment with a drug or compound
Resource: https://clue.io/

Up-regulated or higher (20):
ADH5, AP2S1, ATP6V0E1, CACTIN, CCND1, DUSP22, EMC7, HOMER2, IGF2R, IGFALS, KDM4A, KNG1, MVB12B, MYDGF, NEU2, NPRL3, STX1A, UBE2C, ZNF783, ZNF79

Down-regulated or lower (2):
- ABCA1 (ATP binding cassette subfamily A member 1)
- ABAT (4-aminobutyrate aminotransferase)
